AE-52-FP96_10uM
Homo sapiens, Harmonizome dataset NIBR DRUG-seq U2OS MoA Box Gene Expression Profiles

Dose=10uM, 1-(4-Chlorophenyl)sulfonyl-2-thiophen-2-ylpyrrolidine, GRM1 antagonist targeting GRM1 (Novartis, 2805672)

Link: https://pubchem.ncbi.nlm.nih.gov/compound/2805672
Set type: drug perturbation
Association: gene-drug perturbation associations by differential expression of gene following drug perturbation
Measurement: gene expression by RNA-seq

Increased expression (29):
- RHOG (ras homolog family member G)
- VTA1 (vesicle trafficking 1)
- KRT81 (keratin 81)
- TMEM258 (transmembrane protein 258)
- GAPDH (glyceraldehyde-3-phosphate dehydrogenase)
- S100A2 (S100 calcium binding protein A2)
- PHPT1 (phosphohistidine phosphatase 1)
- S100A6 (S100 calcium binding protein A6)
- PFN1 (profilin 1)
- CDC20 (cell division cycle 20)
- SSR4 (signal sequence receptor subunit 4)
- EIF5AL1 (eukaryotic translation initiation factor 5A like 1)
- RPL18A (ribosomal protein L18a)
- PSMD12 (proteasome 26S subunit, non-ATPase 12)
- NOP10 (NOP10 ribonucleoprotein)
- MPV17 (mitochondrial inner membrane protein MPV17)
- TRMT112 (tRNA methyltransferase activator subunit 11-2)
- MCM4 (minichromosome maintenance complex component 4)
- VCX2 (variable charge X-linked 2)
- SNRPB (small nuclear ribonucleoprotein polypeptides B and B1)
- NDUFA11 (NADH:ubiquinone oxidoreductase subunit A11)
- APRT (adenine phosphoribosyltransferase)
- FES (FES proto-oncogene, tyrosine kinase)
- SCO2 (synthesis of cytochrome C oxidase 2)
- M6PR (mannose-6-phosphate receptor, cation dependent)
- KRT17 (keratin 17)
- PQBP1 (polyglutamine binding protein 1)
- COX8A (cytochrome c oxidase subunit 8A)
- DDIT4 (DNA damage inducible transcript 4)

Decreased expression (27):
- HSPA1A (heat shock protein family A (Hsp70) member 1A)
- DHRS2 (dehydrogenase/reductase 2)
- NME1-NME2 (NME1-NME2 readthrough)
- HLA-C (major histocompatibility complex, class I, C)
- RPS4X (ribosomal protein S4 X-linked)
- ELAVL1 (ELAV like RNA binding protein 1)
- TMEM41B (transmembrane protein 41B)
- SQLE (squalene epoxidase)
- RIOX1 (ribosomal oxygenase 1)
- JPT1 (Jupiter microtubule associated homolog 1)
- IRF2BP2 (interferon regulatory factor 2 binding protein 2)
- POLE2 (DNA polymerase epsilon 2, accessory subunit)
- RPS20 (ribosomal protein S20)
- EIF1 (eukaryotic translation initiation factor 1)
- B2M (beta-2-microglobulin)
- TUBB6 (tubulin beta 6 class V)
- KMT5B (lysine methyltransferase 5B)
- DNMT1 (DNA methyltransferase 1)
- HNRNPD (heterogeneous nuclear ribonucleoprotein D)
- AFG3L2 (AFG3 like matrix AAA peptidase subunit 2)
- GHITM (growth hormone inducible transmembrane protein)
- ARF6 (ARF GTPase 6)
- RPF1 (ribosome production factor 1 homolog)
- CRLS1 (cardiolipin synthase 1)
- NLRP2B (NLR family pyrin domain containing 2B)
- PGM1 (phosphoglucomutase 1)
- GGA3 (golgi associated, gamma adaptin ear containing, ARF binding protein 3)
